Organism: Homo sapiens
Source: Harmonizome dataset LINCS L1000 CMAP Chemical Perturbation Consensus Signatures
Set type: small molecule perturbation
Association: gene-small molecule associations by differential expression of gene following small molecule perturbation
Measurement: gene expression by L1000 assay

Increased expression (282):
SCCPDH, SERTAD3, ETFA, STK25, BDH1, SLC25A38, SFTPB, FYCO1, FKBP15, H2BC14, H2BC3, PSMD1, APOBEC1, LRCH1, SH2B1, ADRM1, GNG13, VPS53, CDK5RAP1, ZMYND8, NDUFA10, DNPEP, IL3, EEF1A2, NPVF,
HNRNPA1, HMGB3, CUL3, CTPS2, ITGB3, FAM50A, RAB40B, SLC12A7, TPX2, ATXN1, NIPSNAP3B, CACNB3, CEP112, PRDM9, RPL13P5, GUCY2C, RPL19, STX1A, TRIM48, EDEM2, SLC2A4RG, GPLD1, PPP1R7, LONRF3, RALA,
DDB2, COL21A1, POLR1D, KLHL3, RIMBP2, SCLY, NDUFAF5, MC2R, CLEC1A, SFTPA2, RPL36AL, HIGD2A, EMCN, RNF19B, GNRH1, RELN, DCAF1, ARMC9, TFF3, NUP210, IGBP1, DDX1, TACC2, COMMD9, HSD3B1,
SEC31B, RPL38, USP18, SAP30BP, TPI1, CEACAM6, HTR3A, SCGN, MN1, KLF8, OR2S2, AKR1C3, GRM7, HJURP, OAS3, AGMAT, SERPINA1, ZIC4, RUFY2, INVS, FOXN2, CDKL5, LAG3, GTSE1, SLAMF1,
LIMS1, STX16, ANAPC15, PLCB4, IFIH1, HRH3, MRPS15, SMARCAL1, GTF2F2, HMGB1, SAMM50, MTUS1, CYSLTR2, FAM114A1, ABCC9, RBCK1, NSUN5, TGM2, HS1BP3, TMEM140, LATS1, KMO, PTEN, ILKAP, CENPM,
CAPN10, HOXB5, DUSP10, BAIAP2L2, HMGXB3, ITGB1BP2, RPA4, PPME1, CSH1, ABL2, CCNA1, DEPDC1B, BMP6, PDS5A, NRBP1, IL32, PECR, TIE1, MAP3K12, CCL2, SNRPF, FARP2, NAGA, MYCT1, HDLBP,
SLC34A2, SYNGR2, F7, ZMAT5, BRD2, ARPP21, TNS3, ZNF337, OR2W1, PGAP4, HOXB7, DTYMK, SCAPER, ESR1, CKAP5, CXCL10, EOLA2-DT, SUSD5, GABRA6, ZNF34, WRNIP1, FSHR, KRTAP4-7, GRPR, GRM5,
SH2B2, GNRHR, CIITA, MYRIP, PRR14, H2BC15, CEACAM5, HOXB2, SERPINB9, FOXK2, GULP1, RBBP7, GALNT6, HOXB6, GADD45B, KCNV1, LINC00588, MICAL3, CYP27A1, DENND4A, KIAA1549L, KCNMB4, MC5R, SCN4A, PSPC1,
OR7C2, PLA2G4C, GPR157, RGS9, RASGRP1, TNIP2, PCDH11X, UGP2, SP100, RCBTB1, WSCD2, TFPT, TBC1D9B, MDM4, PTCH1, TRPC5, CD72, BTG2-DT, THAP4, COG4, LGALS13, SLC66A3, HLA-F-AS1, DOCK9, YJU2,
HEXA, C1orf115, LY75, UBAP2, GRM1, RGS13, RNF185, RFTN1, IKBKE, JADE1, PRR14L, LRP5L, CCR2, PLXND1, IL33R, POM121L2, VCP, CLTA, MPZ, POLRMT, BCL2L1, NAP1L1, CTNNBL1, AP2B1, KIF5A,
CC2D2B, PDHB, RUNX2, TM4SF4, BMX, TRIM62, NR2C1, GRM6, MED4, NR1H3, ARMH3, NSFL1C, CHD2, LTBP2, GRM4, RPSA, OGG1, NCDN, ECH1, B3GAT3, TUBB2A, MFNG, KRT84, LUC7L3, CLEC2D,
POMGNT1, SDHA, CATSPERB, KMT2A, CHRNB4, PSG3, PARVB

Decreased expression (229):
PPIA, CFL1, RPS23, WWOX, ROPN1B, DNAH17, RNF138, PDE9A, TRIB2, PDSS2, RPS18, SYNDIG1, WTAP, FCMR, ADGRA3, ASIC4, IL36A, DUSP9, CTRC, PENK, WLS, MEPE, ENOSF1, SLC16A7, CA14,
BCAS2, SLC4A4, MAD2L1BP, IL1A, PRRX2, CREB1, MYNN, PIWIL2, AQP3, DIMT1, TMSB10, KDELR2, KRT10, FRAS1, PPAT, TBP, RNF141, KRT5, CXCR2, TREML2, YES1, HOXD10, FIP1L1, S100A4, TP63,
SLC15A2, PSCA, SOD2, TTYH1, CD177, P3H2, WFDC8, MEIS2, TSPYL5, SOX2, NDRG2, NRAS, SH3YL1, SLC22A8, STEAP1B, RMI1, B3GAT1, ECHDC1, SPCS3, INPP1, SNX3, RPL23A, INSL5, SMCO4, JMJD7,
SEPTIN7, CYRIB, MOCS2, POU3F4, CLCA4, TMEM38B, RPL30, ACACB, CCDC134, IL1B, GAST, CRYAA, UBE2E3, CTBS, ERCC8, MED20, FPR1, RPL7A, CALML3, PKP1, CCDC33, HNMT, RAP1B, HOXD3, CWH43,
SELPLG, MAGEH1, ADAMTS2, PIGK, WDHD1, ZER1, ALX3, STAT3, SLC26A1, OLIG2, CLCN1, NMB, KRT13, CLINT1, GFAP, USP20, LSM6, FZD1, PPP1CA, TMEM165, TMPRSS11E, PSKH1, OLFML3, PNMA3, KCNQ4,
HAS2, GABRP, CCN5, WWTR1, INTS3, EN1, ZNF177, IFNB1, C14orf132, HOXA1, CUX2, GREM2, RPS6KB2, MPC1, FXYD6, BDKRB1, ANGPTL2, EIF4EBP2, SLC25A24, VGLL1, MCUB, PCDH17, SEC23B, MAP2, PI3,
AHI1, CDH22, NKX2-2, FNDC8, NKX6-1, ELP4, EEF1AKMT2, ANKRD2, TMEM134, SLC14A1, MIS12, GAS1, SELENOF, TMA16, MTHFR, SLC22A17, TRO, PEX19, NOTCH4, MROH7, S1PR2, AMD1, ADD3, MACROH2A2, SLC18A3,
GALNT1, GPR132, MYH13, ZNF778, LOX, SEPTIN10, PAK1IP1, SOX10, SERPINB2, PSPH, SPRR3, CCNH, CCNC, WNT6, AGGF1, RPL21, PSME3IP1, BMP8A, SMCHD1, MLF1, ELK3, LCMT2, PAK6, RRP15, TMED7,
ELL2, G0S2, PPP1R1A, SPRR2B, PDIA2, FTH1, SH3BGR, RABGAP1, GRIK5, ANAPC13, RSPH6A, GOLGA7, CYTH1, SMC4, LSAMP, PAX1, USP2, IL1R2, CCDC68, RAD9A, CAT, TMEM47, CRYBB2, MRPS10, KRT24,
AQP7, UBE2E1, UNG, NEFH

Set: BRD-K01691949
